Organism: Homo sapiens
Source: PTMsigDB
Category: sites that change under a drug in P100 assays

Proteins with sites that go up (57):
- AFAP1L1 (actin filament associated protein 1 like 1): S745 up
- ANXA2 (annexin A2): S127 up
- ATXN1L (ataxin 1 like): S615 up
- BAG3 (BAG cochaperone 3): S279 up
- C9orf78 (chromosome 9 open reading frame 78): T253 up
- CDC37 (cell division cycle 37, HSP90 cochaperone): S13 up
- CRACDL (CRACD like): T837 up
- CSNK2B (casein kinase 2 beta): S209 up
- CTNNB1 (catenin beta 1): S552 up
- DCAF1 (DDB1 and CUL4 associated factor 1): S255 up
- DPYSL2 (dihydropyrimidinase like 2): S522 up
- DST (dystonin): S1382 up
- EEF2 (eukaryotic translation elongation factor 2): T57 up
- ETV5 (ETS variant transcription factor 5): S94 up
- EXOC4 (exocyst complex component 4): T237 up
- FGD1 (FYVE, RhoGEF and PH domain containing 1): S135 up
- GFPT1 (glutamine--fructose-6-phosphate transaminase 1): S261 up
- GIGYF2 (GRB10 interacting GYF protein 2): S30 up
- HMCES (5-hydroxymethylcytosine binding, ES cell specific): S295 up
- HNRNPA2B1 (heterogeneous nuclear ribonucleoprotein A2/B1): S189 up
- HUWE1 (HECT, UBA and WWE domain containing E3 ubiquitin protein ligase 1): S1084 up
- INO80C (INO80 complex subunit C): S26 up
- LRRC41 (leucine rich repeat containing 41): S276 up
- MAP1B (microtubule associated protein 1B): T2034 up
- MATR3 (matrin 3): S188 up
- MPRIP (myosin phosphatase Rho interacting protein): T542 up
- MVB12A (multivesicular body subunit 12A): S202 up
- NCBP1 (nuclear cap binding protein subunit 1): S22 up
- NOLC1 (nucleolar and coiled-body phosphoprotein 1): S538 up
- NONO (non-POU domain containing octamer binding): S147 up
- NR4A1 (nuclear receptor subfamily 4 group A member 1): S351 up
- NUP107 (nucleoporin 107): S86 up
- NUP93 (nucleoporin 93): T766 up
- PALLD (palladin, cytoskeletal associated protein): S893 up
- PPFIBP1 (PPFIB scaffold protein 1): S37 up
- PPIG (peptidylprolyl isomerase G): S356 up
- PPP1R12A (protein phosphatase 1 regulatory subunit 12A): S507 up
- PPP1R14A (protein phosphatase 1 regulatory inhibitor subunit 14A): S128 up
- PRKCA (protein kinase C alpha): S226 up
- PWP1 (PWP1 homolog, endonuclein): S50 up
- RAF1 (Raf-1 proto-oncogene, serine/threonine kinase): S43 up
- REPS1 (RALBP1 associated Eps domain containing 1): S143 up
- RPS6KA3 (ribosomal protein S6 kinase A3): T577 up
- RSF1 (remodeling and spacing factor 1): S392 up
- SAMD4B (sterile alpha motif domain containing 4B): S592 up
- SCRIB (scribble planar cell polarity protein): S1486 up
- SLBP (stem-loop histone mRNA binding protein): T171 up
- SMARCA5 (SNF2 related chromatin remodeling ATPase 5): S116 up
- SUFU (SUFU negative regulator of hedgehog signaling): S481 up
- TBC1D1 (TBC1 domain family member 1): S627 up
- TK1 (thymidine kinase 1): S13 up
- TNIP1 (TNFAIP3 interacting protein 1): S266 up
- TOP2B (DNA topoisomerase II beta): S1581 up
- TP53BP1 (tumor protein p53 binding protein 1): S500 up; S525 up
- TPD52L2 (TPD52 like 2): S166 up
- ZMYM4 (zinc finger MYM-type containing 4): S1181 up
- ZNF740 (zinc finger protein 740): S44 up

Proteins with sites that go down (85):
- HNRNPM (heterogeneous nuclear ribonucleoprotein M): S575 down
- PCBP1 (poly(rC) binding protein 1): S264 down
- TERF2 (telomeric repeat binding factor 2): S365 down
- SPTAN1 (spectrin alpha, non-erythrocytic 1): S1190 down
- CFL1 (cofilin 1): S3 down
- NPM1 (nucleophosmin 1): S254 down; S254 down
- MACF1 (microtubule actin crosslinking factor 1): S1367 down
- TTYH3 (tweety family member 3): S496 down
- CAMK2G (calcium/calmodulin dependent protein kinase II gamma): T287 down
- HDGFL2 (HDGF like 2): S652 down
- TBC1D4 (TBC1 domain family member 4): S318 down
- IRS1 (insulin receptor substrate 1): S1101 down
- TPM2 (tropomyosin 2): S283 down
- CNOT12 (CCR4-NOT transcription complex subunit 12): S672 down
- EIF4G1 (eukaryotic translation initiation factor 4 gamma 1): S1092 down
- EIF4B (eukaryotic translation initiation factor 4B): S192 down
- MTCL1 (microtubule crosslinking factor 1): S263 down
- DBNL (drebrin like): S275 down; T291 down
- SRPK1 (SRSF protein kinase 1): S311 down
- SVIL (supervillin): S707 down
- SLC4A1AP (solute carrier family 4 member 1 adaptor protein): S82 down
- TMPO (thymopoietin): S424 down
- CFL2 (cofilin 2): S3 down
- WDR44 (WD repeat domain 44): T219 down
- CDC25B (cell division cycle 25B): S375 down
- ENAH (ENAH actin regulator): S125 down
- WAPL (WAPL cohesin release factor): S221 down
- CCNT2 (cyclin T2): S480 down
- CSPP1 (centrosome and spindle pole associated protein 1): S459 down
- BAIAP2 (BAR/IMD domain containing adaptor protein 2): S2 down
- TBC1D22B (TBC1 domain family member 22B): S154 down
- ERRFI1 (ERBB receptor feedback inhibitor 1): S369 down
- WDR43 (WD repeat domain 43): S431 down
- SAMD4A (sterile alpha motif domain containing 4A): S183 down
- JPT2 (Jupiter microtubule associated homolog 2): S144 down; S30 down
- NHSL3 (NHS like 3): S862 down; S327 down
- PBK (PDZ binding kinase): S52 down
- RRP36 (ribosomal RNA processing 36): S73 down
- CEP131 (centrosomal protein 131): S78 down
- CEP170 (centrosomal protein 170): S359 down
- PLEC (plectin): S21 down
- OBI1 (ORC ubiquitin ligase 1): S210 down
- TPM1 (tropomyosin 1): S283 down
- HNRNPA3 (heterogeneous nuclear ribonucleoprotein A3): S14 down
- TCOF1 (treacle ribosome biogenesis factor 1): T310 down
- MKI67 (marker of proliferation Ki-67): S648 down; S1679 down
- ANKHD1 (ankyrin repeat and KH domain containing 1): S1679 down
- EIF4ENIF1 (eukaryotic translation initiation factor 4E nuclear import factor 1): S670 down
- SUPT5H (SPT5 homolog, DSIF elongation factor subunit): S666 down
- NUMBL (NUMB like endocytic adaptor protein): S324 down
- SLC9A1 (solute carrier family 9 member A1): S693 down
- RNF113A (ring finger protein 113A): S6 down
- SCAF1 (SR-related CTD associated factor 1): S498 down; S500 down
- MACC1 (MET transcriptional regulator MACC1): S515 down
- NSFL1C (NSFL1 cofactor): S140 down
- CTTN (cortactin): T401 down
- PA2G4 (proliferation-associated 2G4): S2 down
- CASKIN2 (CASK interacting protein 2): S858 down
- ARHGAP1 (Rho GTPase activating protein 1): T16 down
- CTDSPL2 (CTD small phosphatase like 2): S9 down
- ERC1 (ELKS/RAB6-interacting/CAST family member 1): S21 down
- PHLDB1 (pleckstrin homology like domain family B member 1): S563 down
- FRK (fyn related Src family tyrosine kinase): Y46 down
- CHD4 (chromodomain helicase DNA binding protein 4): S1535 down
- HMGN2 (high mobility group nucleosomal binding domain 2): S29 down
- DSN1 (DSN1 component of MIS12 kinetochore complex): S58 down
- CDK12 (cyclin dependent kinase 12): S685 down
- NAP1L4 (nucleosome assembly protein 1 like 4): S12 down
- CRTC1 (CREB regulated transcription coactivator 1): S113 down
- FLNA (filamin A): S1084 down
- EDC3 (enhancer of mRNA decapping 3): S161 down
- ARAF (A-Raf proto-oncogene, serine/threonine kinase): S269 down
- PRICKLE2 (prickle planar cell polarity protein 2): S695 down
- CDK1 (cyclin dependent kinase 1): Y15 down
- MAST2 (microtubule associated serine/threonine kinase 2): S92 down
- VRK2 (VRK serine/threonine kinase 2): T336 down
- TIMELESS (timeless circadian regulator): S1173 down
- MLF2 (myeloid leukemia factor 2): S238 down
- RBMX (RNA binding motif protein X-linked): S208 down
- SPTBN1 (spectrin beta, non-erythrocytic 1): S2341 down
- PML (PML nuclear body scaffold): S505 down
- IQGAP3 (IQ motif containing GTPase activating protein 3): S1424 down
- CCDC88A (coiled-coil and HOOK domain protein 88A): S1702 down
- F11R (F11 receptor): S284 down
- GPS1 (G protein pathway suppressor 1): S474 down

Proteins with sites that go both ways (5):
- ZC3H18 (zinc finger CCCH-type containing 18): S487 down; S868 up
- LMNA (lamin A/C): S277 up; S22 down
- LMNB1 (lamin B1): S393 down; S391 up
- SRRM2 (serine/arginine repetitive matrix 2): S1857 down; S876 down; S2702 up
- AKAP12 (A-kinase anchoring protein 12): S612 down; S514 up

Signature: DACTOLISIB
